Set: SLC1A1
Species: Homo sapiens
Database: Harmonizome dataset LINCS L1000 CMAP CRISPR Knockout Consensus Signatures
Description: solute carrier family 1 (neuronal/epithelial high affinity glutamate transporter, system Xag), member 1. This gene encodes a member of the high-affinity glutamate transporters that play an essential role in transporting glutamate across plasma membranes. In brain, these transporters are crucial in terminating the postsynaptic action of the neurotransmitter glutamate, and in maintaining extracellular glutamate concentrations below neurotoxic levels. This transporter also transports aspartate, and mutations in this gene are thought to cause dicarboxylicamino aciduria, also known as glutamate-aspartate transport defect. [provided by RefSeq, Mar 2010] (NCBI Entrez Gene Database, 6505)
Link: https://ncbi.nlm.nih.gov/gene/6505
Set type: gene perturbation
Association: gene-gene associations by differential expression of gene A following perturbation of gene B
Measurement: gene expression by L1000 assay

Increased expression (248):
RHOB, CASP10, PPP1R3C, CXCL14, STK10, SLC25A13, MGLL, MAGEA3, ZMIZ1, FGFR3, LYZ, AQP3, PRKACB, BEX1, PDZK1IP1, LAPTM4B, KIF2C, AKR7A2, PXDN, CPB1, GLS, LIMA1, GATM, RAB8A, CHST12,
KLF2, ANXA4, TOR1A, FXYD2, LPCAT1, SRC, ISG15, MGP, GPNMB, DCK, RNPS1, FGFR1, GTSE1, KANK2, HOXC10, CYFIP2, PXDC1, C1QB, NDC80, HERC5, BARD1, ZNF512B, GNA11, HOXC6, A2M,
KRAS, TYMS, RRM2, PDLIM2, GNG11, PCOLCE2, TGFBR3, MMP7, TUBB2A, TLCD3A, C1QA, C2CD5, ARHGDIB, ACD, ECM1, BCHE, PMM2, QPRT, LAMC1, CRYM, YTHDF1, LGALS3BP, MAN1C1, SLC6A8, KCNJ16,
IFITM2, MMP2, SMAD7, UBE2C, TMEM106C, NUSAP1, AKR7A3, IKBKE, SMTN, SULT1C2, PBLD, MELK, ZSCAN18, PON2, DENND2B, SAMD4A, SNX10, RBPMS, GINS2, AURKB, SPINK1, DYNLL1, SFN, WWP2, MEN1,
RAD51, LGALS13, TXNDC9, TM4SF4, LAMA5, SLC3A1, KIF18B, LTB, SPAG16, NAA40, PLBD1, LY6E, ZHX2, DAPK1, MARCKSL1, STAT3, RPS4Y1, BDH2, CENPE, ZBTB20, WFDC1, FANCI, SOD3, SDC2, KIF11,
KLF5, CYTL1, AGRN, KAZN, ADARB1, CUX1, MFHAS1, HIP1R, ABHD2, CDKN2C, DLGAP5, PHTF2, KRT1, RGS5, CRTC3, ABCA2, PDGFA, SNAP25, B4GALT5, TSPAN12, MFAP4, STK39, PDLIM7, PRUNE2, CAVIN1,
POGLUT2, TCF3, IGLL1, RACGAP1, PDE4A, MICAL1, DBN1, COL4A6, THAP11, PSRC1, CRY1, PTGIS, CDC20, CES1, TYROBP, DOK4, C1R, TSPAN4, QSOX1, GUCY1A1, CARD10, GNAS, TSPAN14, SLC38A10, ZNF91,
SMARCD1, SH3BGRL3, CENPU, PEG10, NIBAN1, BEX3, ZIC1, RSAD2, OIP5, GNAQ, CACNA2D2, FSTL1, TRIB3, TRIM14, BMP2, ZWINT, CPT1A, HLA-DPA1, IFITM3, WDTC1, RNASE1, LPP, SLC4A2, CTPS1, TRAF5,
CNN3, SEMA4C, TRIP13, KIF15, NCAM1, CD96, RUBCN, SRGAP3, FBXO21, SPATA20, CANT1, FANCG, PDGFC, TCEAL9, KANK1, BAHCC1, GALNT7, TGOLN2, MCM6, SLC19A1, CHFR, RCAN2, PAX6, C11orf24, SLC37A4,
FEZ1, CIT, LAMP5, RABEP2, ARPP19, IFI44L, KCNA5, GSDMB, C1S, CRIM1, DPP4, LPIN2, HGS, COL2A1, COLEC12, MAPKBP1, DCTPP1, NKG7, LGALS2, SEPTIN9, DGCR8, NADK, FAM193A

Decreased expression (249):
COQ8A, SCGB2A1, SCGB1D2, AREG, RGCC, CLDN8, MYBPC1, KCNN4, RELB, IRS2, TNNT1, RARRES1, PUF60, KLK11, LTF, CA2, PAK1, KLK10, IKZF1, PODXL, LXN, BHLHE41, TFAP2C, INHBB, CD36,
CDCA4, HERPUD1, SRD5A1, PDCD4, TTN, MYL2, ANO1, PDE4B, CCNA1, TREM1, CRK, STC1, NAMPT, NEBL, ENPP2, E2F2, MEF2C, DNAJB9, RSRP1, CEMIP, DEPTOR, SCEL, CLIC5, BIK, VSNL1,
OXA1L, CXCL3, SCGB2A2, UBE2L6, TSC22D1, RNASE2, PADI2, CD200, EYA2, AGR2, CXCL8, CD55, TNNC1, SLC26A3, MYL1, KLHL41, TSPAN8, CREG1, SLC38A2, KLK6, MFSD6, POPDC3, SATB2, CKM, ERAP2,
ESRP1, DMAC2L, MECOM, NOTCH3, EREG, MYOT, SPON1, KRT7, MAP1LC3B, DOCK9, YWHAE, PITX3, WNT5A, ME1, TXNIP, CXCL5, PLCB4, EHF, SERPINB9, VWA8, PDE4DIP, F2RL1, ZNF589, ALCAM, CEBPB,
GREB1, STXBP2, ASRGL1, FABP7, VEGFC, SLC7A11, WIF1, PKP2, VCAN, OPHN1, WARS1, ACSL1, NUCB2, HSD11B1, MTRF1, ASS1, DHRS3, LCP1, EGR3, KHDRBS3, GABRE, TPM3, ABCG1, CLGN, GBP2,
CDH1, ACTN2, CSRP3, LOX, CMAHP, MYL11, RUBCNL, NMD3, PTER, BCL2A1, DLD, RAB11FIP1, SLC15A2, TSHR, SPINT2, EGR2, RPL14, AOC1, KRT81, SERPINA1, GLUL, IL15, TCTN2, ALOX15B, SLC31A2,
ZBTB18, CST6, PSAP, TMPRSS4, ATP2A1, LPXN, IRF1, COL5A2, UFM1, DSP, MXI1, HOMER2, CLDN7, TNNI1, SHANK2, NPR3, PROM1, MLPH, KLK7, CD1E, KLK8, MUC5B, ST6GALNAC2, SYBU, S100A9,
TNFSF10, SEMA3A, NKX2-1, TFRC, SH2D3A, ATP5MJ, SH3BGR, SSR3, MPHOSPH8, GRHL2, CTNNB1, IER5, RTN2, CXCL13, RCBTB1, SFRP4, NPC2, CYP1B1, NDP, CLDN10, RBM47, MYOZ2, NR4A2, ABHD5, ATP6V1A,
ANXA3, STC2, EMP1, H1-0, RGS10, DDX11, LZTFL1, YBX3, PLEKHS1, NUP62CL, ZNF528, PLPP2, LGR5, MPO, HIPK3, ADAMTS5, CLEC7A, PRTN3, MYB, INSR, RBM39, ARF1, ATP8A1, MXRA5, CCNO,
NAB1, CANX, DMTF1, THY1, AKR1C3, AHNAK2, STEAP1, TLR4, ENO3, MED6, TG, MB, COL15A1, TANK, PHLDA2, SLC12A2, NQO1, NMB, MAP3K9, KRT17, PPA1, NUP58, MYOM2, CCL21
